Organism: Rattus norvegicus
Source: Enrichr library DrugMatrix
Set type: genes differentially expressed in rat or human cells and tissues after a compound
Resource: https://ntp.niehs.nih.gov/drugmatrix/

Up-regulated or higher (315):
Aadac, Abat, Abcb11, Abcb6, Abcc2, Acaa2, Acadm, Acox2, Acp3, Adh4, Adhfe1, Adora3, Adprs, Adra2b, Adtrp, Amacr, Anapc11, Anapc2, Ang, Apoa2, Apoa5, Apoc1, Arf5, As3mt, Asgr2,
Atic, Atp5f1c, Atp5mc1, Atp5mc2, Atp5mf, Atp5po, Atp6v0b, Azgp1, Baat, Babam2, Bet1, Bola1, Bola3, Btf3l4, C18h18orf32, C1h11orf58, C2, C5h1orf210, C5h1orf50, Ca3, Cd302, Cdc50a, Cdh1, Ceacam1, Cela1,
Ces1e, CES5, Chchd3, Chmp5, Churc1, Ciao2a, Cisd1, Cks1b, Cldn3, Clic2, Clk4, Cmbl, Cmc1, Cmpk1, Col18a1, Commd6, Cox7b, Creg1, Crem, Cth, Cyp2a2, Cyp2c22, Cyp2e1, Cyp3a18, Cyp4f6,
Cyp51, Dapk1, Dctpp1, Ddx27, Dhtkd1, Dnaja2, Dnajc15, Dram2, Dus1l, Dusp11, Eef1b2, Eif4a1, Emc3, Enpp2, Ephx1, Ephx2, Erlin1, F5, Fabp1, Fabp7, Fcna, Fgb, Fgf9, Fkbp11, Fmc1,
Fndc3a, Ftcd, Fth1, Gch1, Gchfr, Gclm, Gdi2, Gemin6, Gjb1, Glod5, Glul, Gnpnat1, Gpat4, Grhpr, Grpel1, Gspt1, Gstt3, Gtf2h5, Hacl1, Hadhb, Hand1, Hao2, Herpud1, Hexa, Hmga2,
Hmgcs1, Hnrnpm, Hoga1, Hp, Hpn, Hsd17b10, Hsd17b2, Hsd17b6, Hsd3b7, Htra1, Hypk, Inhbe, Inmt, Insig2, Isca2, Ivd, Khk, Klkb1, Lamp1, Lamtor2, LOC302085, LOC679725, Lrp1, Lrp11, Ltap1,
Map2k5, Mat2b, Mbl1, Mcee, Med21, Mgmt, Mpc1, Mpst, Mrpl14, Mrpl16, Mrpl32, Mrpl43, Mrpl53, Mrpl9, Mrps23, Mtarc2, Naxd, Naxe, Ndufa5, Ndufb11, Ndufb8, Nedd8, Nfe2l2, Nit2, Nlgn2,
Nme1, Nptxr, Nubp1, Oaf, Orm1, Osgin1, Palmd, Pbld1, Pcca, Pccb, Pck1, Pdcd6, Pdcd6ip, Pdia5, Pef1, Pfdn1, Pfdn5, Pgrmc1, Pld2, Plekhb1, Pold4, Polr2i, Pop5, Popdc2, Ppm1a,
Ppp1ca, Ppp4r3a, Prdx4, Prelid1, Proc, Prodh2, Prph, Psmb3, Psmb4, Psmb7, Psme1, Rab11a, Rab29, Rab5if, Rack1, Rai14, Rarres2, Rbbp7, Rbis, Rbks, Rbp1, Rcl1, Rdh16, Rdh5, Rfc1,
RGD1309362, RGD1561181, Rida, Rnf139, Rpl10, Rpl10a, Rpl12, Rpl23, Rpl32, Rpl35a, Rpl39, Rpp14, Rps10, Rps11, Rps15, Rps17, Rps19, Rps20, Rps3a, Rps6, Rpsa, S100a16, Sar1b, Sds, Sec22b,
Sec23b, Selenof, Selenop, Selenow, Sephs2, Serpina10, Serpina11, Serpina3c, Serpina3m, Serpina3n, Serpina7, Slc10a1, Slc22a18, Slc22a7, Slc2a2, Slc66a2, Slc7a9, Smad5, Smagp, Smpdl3a, Sparcl1, Srsf11, Srsf5, Stac3, Sult1e1,
Tarbp2, Tbca, Tbce, Tgoln2, Timm10, Timm13, Timm17b, Tm4sf4, Tmed10, Tmed2, Tmed7, Tmem14c, Tmem205, Tmem208, Tmem223, Tmem256, Tmem50a, Tmem53, Tmt1a, Txn1, Txndc12, Txndc15, Ubl3, Ugp2, UGT1A6,
Ugt2b15, Unc5a, Uqcc2, Uqcrh, Use1, Usp18, Usp3, Uxt, Vmp1, Vps25, Washc3, Wfdc2, Yipf1, Ypel3, Yrdc

Down-regulated or lower (285):
Abcc6, Acaa1b, Acadl, Acads, Acly, Acox1, Acsl1, Acss2, Acy1, Adh1c, Adi1, Adipor2, Agl, Ahcy, Aif1, Ak3, Akr1a1, Akr1c14, Akr1d1, Alb, Alcam, Aldh3a2, Amfr, Ap2m1, Apcs,
Apoa1, Apoe, Araf, Arg1, Arl8b, Asgr1, Tat, Atp5f1a, Atp5f1d, Atp5mc3, Atp6ap2, Atp6v1a, Avpr1a, Bkgd, Bpnt1, C13h1orf115, C1qb, C1qbp, C3, C4bpb, C9, Carhsp1, Cavin3, Cbs, Ccdc47,
Ccl6, Ccz1, Cd14, Cd63, Cd74, Cdc42, Cdh17, Cdo1, Ces1c, Cfi, Chdh, Chpt1, Cideb, Clp1, Clpx, Clu, Cnpy3, Col4a1, Copa, Copb2, Cops2, Cops9, Copz1, Cox19, Cp,
Cpb2, Csad, Csrp1, Ctsc, Cxcl12, Cycs, Cyp1a2, Cyp2c11, Cyp2c6, Cyp7a1, Ddc, Degs1, Dgat2, Dhrs3, Dmgdh, Uox, Dusp3, Dynlt3, Ebp, Echdc1, Echs1, Eef2, Egfr, Ei24, Eif2s2,
Erp29, F10, Fads1, Fasn, Fbxo9, Fcgrt, Fdft1, Fetub, Fgfr2, Fmo1, G0s2, G6pc1, Gabarap, Gbe1, Gc, Gck, Gclc, Gda, Gk, Gls2, Gnmt, Gsta2, Gstm1, Gsta3, Gys2, Hadh,
Havcr1, Hibadh, Hmgn1, Hrg, HSD3B, Hspa5, Hspa8, Hspe1, Ibsp, Icam1, Igfbp3, Immt, Ip6k1, Itih3, Itpa, Kank1, Kcna2, Kmo, Kynu, Ldha, Ldhal1, Lhpp, Lipc, Lman1, LOC120102456,
LOC685548, Lsr, Ly86, Lypla2, Macroh2a1, Maob, Masp1, Mdh1, Me1, Mgat3, Mgst1, Mpnd, Mrfap1, Mrps16, Msmo1, Mst1, Mtarc1, Mtch2, Mvd, Mvk, Napa, Ndufa3, Ndufb7, Ndufv2, Nipsnap1,
Nit1, Nme2, Nme3, Nnt, Npc2, Nrbp2, Nrep, Nsdhl, Nsun2, Ostf1, Otc, P4hb, Pabir1, Pacc1, Pah, Pdia3, Pecr, Pgam1, Pgk1, Pgrmc2, Pigr, Pkig, Pklr, Plbd1, Plg,
Plk2, Plpp3, Pmpca, Pmvk, Pnrc1, Pon1, Pon2, Ppif, Ppp1r3c, Prdx1, Prpsap2, Psma4, Psmc1, Psmc5, Psme2, Psmg1, Pttg1ip, Pxmp2, Ran, Rdh7, Retsat, RGD1564906, RGD1565157, Rnase4, Rpl6,
Rps8, Rrbp1, RT1-Da, Sc5d, Sccpdh, Scp2, Secisbp2l, Selenbp1, Selenoh, Serf2, Sert1, Shfl, Shmt2, Skap2, Slc25a10, Slc25a25, Slc25a30, Smpd1, Snrnp25, Snw1, Snx3, Snx5, Sod1, Sparc, Spp2,
Srd5a1, Stmp1, Sts, Stt3b, Sub1, Sult1a1, Sult2a1, Sumo3, Sypl1, Tcp1, Tmed9, Tmem176a, Tmem183a, Tmem254, Tmem97, Tprg1l, Tpt1, Tram1, Tsc22d1, Tsku, Tspan31, Tst, Ttn, Tubb4b, Upb1,
Urah, Vdac2, Vdac3, Vtn, Wdfy1, Wdr1, Xpo7, Xylb, Zfp36l1

Gene set: Ivermectin-7.5 mg/kg in CMC-Rat-Liver-3d
